Organism: Homo sapiens
Source: Harmonizome dataset Tahoe Therapeutics Tahoe 100M Perturbation Atlas
Set type: drug perturbation
Association: gene-drug perturbation associations by differential expression of gene following drug perturbation
Measurement: gene expression by RNA-seq

Increased expression (100):
- SLC38A2 (solute carrier family 38 member 2)
- FN1 (fibronectin 1)
- SERPINE1 (serpin family E member 1)
- FNDC3B (fibronectin type III domain containing 3B)
- C3 (complement C3)
- LRMDA (leucine rich melanocyte differentiation associated)
- AKAP12 (A-kinase anchoring protein 12)
- ENO1 (enolase 1)
- MAML2 (mastermind like transcriptional coactivator 2)
- GPC3 (glypican 3)
- DSPP (dentin sialophosphoprotein)
- SERPINA3 (serpin family A member 3)
- SPTBN1 (spectrin beta, non-erythrocytic 1)
- GBE1 (1,4-alpha-glucan branching enzyme 1)
- SAMD4A (sterile alpha motif domain containing 4A)
- ATXN1 (ataxin 1)
- TM4SF1 (transmembrane 4 L six family member 1)
- VEGFA (vascular endothelial growth factor A)
- ATP1A4 (ATPase Na+/K+ transporting subunit alpha 4)
- EHBP1 (EH domain binding protein 1)
- DCBLD2 (discoidin, CUB and LCCL domain containing 2)
- TF (transferrin)
- SESTD1 (SEC14 and spectrin domain containing 1)
- ASPH (aspartate beta-hydroxylase)
- DST (dystonin)
- TNS1 (tensin 1)
- VCL (vinculin)
- SORL1 (sortilin related receptor 1)
- EEF1A1 (eukaryotic translation elongation factor 1 alpha 1)
- PEG3 (paternally expressed 3)
- LPP (LIM domain containing preferred translocation partner in lipoma)
- UBC (ubiquitin C)
- DLC1 (DLC1 Rho GTPase activating protein)
- HSP90AB1 (heat shock protein 90 alpha family class B member 1)
- FAT1 (FAT atypical cadherin 1)
- NKD1 (NKD inhibitor of Wnt signaling pathway 1)
- FRMD5 (FERM domain containing 5)
- DTNA (dystrobrevin alpha)
- TRIO (trio Rho guanine nucleotide exchange factor)
- MSI2 (musashi RNA binding protein 2)
- GPC6 (glypican 6)
- RERE (arginine-glutamic acid dipeptide repeats)
- ACSL4 (acyl-CoA synthetase long chain family member 4)
- STAT1 (signal transducer and activator of transcription 1)
- GMDS (GDP-mannose 4,6-dehydratase)
- SLC6A14 (solute carrier family 6 member 14)
- EXT1 (exostosin glycosyltransferase 1)
- UBR4 (ubiquitin protein ligase E3 component n-recognin 4)
- ERRFI1 (ERBB receptor feedback inhibitor 1)
- MYH9 (myosin heavy chain 9)
- DYNC1H1 (dynein cytoplasmic 1 heavy chain 1)
- ROBO1 (roundabout guidance receptor 1)
- RPL3 (ribosomal protein L3)
- RNF19A (ring finger protein 19A, RBR E3 ubiquitin protein ligase)
- PLIN2 (perilipin 2)
- HIVEP2 (HIVEP zinc finger 2)
- ITGB1 (integrin subunit beta 1)
- UACA (uveal autoantigen with coiled-coil domains and ankyrin repeats)
- CEMIP2 (cell migration inducing hyaluronidase 2)
- DOCK4 (dedicator of cytokinesis 4)
- CP (ceruloplasmin)
- AFDN (afadin, adherens junction formation factor)
- PTK2 (protein tyrosine kinase 2)
- SNTB1 (syntrophin beta 1)
- SBF2 (SET binding factor 2)
- FMNL2 (formin like 2)
- ELL2 (elongation factor for RNA polymerase II 2)
- PRAG1 (PEAK1 related, kinase-activating pseudokinase 1)
- DSCAM (DS cell adhesion molecule)
- PDIA6 (protein disulfide isomerase family A member 6)
- MAGI2 (membrane associated guanylate kinase, WW and PDZ domain containing 2)
- KRT8 (keratin 8)
- RNF213 (ring finger protein 213)
- OSMR (oncostatin M receptor)
- RUNX1 (RUNX family transcription factor 1)
- MAP4K3 (mitogen-activated protein kinase kinase kinase kinase 3)
- FLNB (filamin B)
- LDHA (lactate dehydrogenase A)
- EEF2 (eukaryotic translation elongation factor 2)
- KIAA1217 (KIAA1217)
- ADAM9 (ADAM metallopeptidase domain 9)
- RAD51B (RAD51 paralog B)
- ZBTB20 (zinc finger and BTB domain containing 20)
- ABCA1 (ATP binding cassette subfamily A member 1)
- EIF2AK2 (eukaryotic translation initiation factor 2 alpha kinase 2)
- VPS54 (VPS54 subunit of GARP complex)
- TANC1 (tetratricopeptide repeat, ankyrin repeat and coiled-coil containing 1)
- NPAS2 (neuronal PAS domain protein 2)
- OSBPL10 (oxysterol binding protein like 10)
- AHR (aryl hydrocarbon receptor)
- RALGAPA2 (Ral GTPase activating protein catalytic subunit alpha 2)
- CTNND1 (catenin delta 1)
- SUPT3H (SPT3 homolog, SAGA and STAGA complex component)
- BIRC3 (baculoviral IAP repeat containing 3)
- MALRD1 (MAM and LDL receptor class A domain containing 1)
- CANX (calnexin)
- ATP10A (ATPase phospholipid transporting 10A (putative))
- MALT1 (MALT1 paracaspase)
- SPSB1 (splA/ryanodine receptor domain and SOCS box containing 1)
- RTN4 (reticulon 4)

Decreased expression (100):
IGF2, PLCB1, RPL11, RPS6, GAPDH, SERPINA1, NAP1L1, RPS8, RPS12, MT2A, TIMP1, FTL, DHRS2, APOE, HSP90AA1, RPL5, RPS19, RPS2, RPL37A, RPL7, PABPC1, TPT1, TNFSF14, RPS21, RPL9,
MLLT10, ANKRD1, FOXP1, RPL31, EIF4G2, JMJD1C, RPLP0, RPL35A, MATR3, AHSG, DNAJC1, ARID4B, PRRC2C, RRBP1, RPL10A, RPLP1, ZC3H15, LCN2, PTMA, RPLP2, HSPD1, RPL26, IGFBP1, RPL12, RPS5,
NIPBL, RPL28, FOXK2, RPL17-C18orf32, MARCKS, RPS20, MED13L, DDIT4, NKTR, RPL7A, RPL34, SVIL, FAM162A, EIF1, HSP90B1, EIF5B, BMPR2, WDR45B, ZFR, RPS25, ASH1L, ARID2, PTBP3, PCBP2, LITAF,
PSMA7, MAP1LC3B, RACK1, RBM39, TAX1BP1, SBNO1, ARID3A, RPS16, EIF2S2, H3-3B, MAPK8, CDC27, RPS15, LUC7L3, PRPF40A, FXR1, RPL8, CLU, NAMPT, MTDH, RPS24, HSPH1, ARID1B, RPS23, JAK1

Set: Fenofibrate_HepG2/C3A
Fenofibrate perturbation in HepG2/C3A cell line (Tahoe Therapeutics)
